Organism: Homo sapiens
Source: Harmonizome dataset Carcinogenome Chemical Perturbation Carcinogenicity Signatures
Set type: small molecule perturbation
Association: gene-small molecule perturbation associations by differential expression of gene following small molecule perturbation
Measurement: gene expression by L1000 assay

Increased expression (53):
TBX2 PDIA5 LRPAP1 RRS1 ENDOG LAGE3 RPS5 MAP3K4 RRAGA CHEK2 FIS1 TMEM11 ODR4 APTX ALG6 ZNHIT3 DPM3 NDUFB11 TCEAL4 BCAS3 C1GALT1C1 GNAI1 INTS12 CISD1 HACD1
COQ8A DUX4 STEAP3 MICU2 FLVCR2 IGBP1 PIGP UBL3 SUCLA2 KMT5B NDUFA3 GLB1 GET1 TMEM50A POLR2I BCAS2 BCL7B SFTPB ATP5MC1 POMGNT1 OLFML2B USF2 INTS5 SMPDL3A NPC2
THEM6 WASHC3 SLC46A3

Decreased expression (258):
ANXA3, S100A8, MAFF, KRT7, RND3, NCK2, HSF2BP, IFNAR1, VIM, HCLS1, CREB5, CDH18, CSRP2, ARK2N, EIF5A2, MTMR12, S1PR1, GRB7, NTF3, ALX4, KCTD20, PRTN3, PDE5A, UBA6, KMT2D,
EPB41L4A, KLF3, KLF1, SLC28A2, CATSPERB, CD24, BRINP2, CLDN16, GSDMB, MMP10, KCNJ14, ADAMTS12, ZFHX4, BCL2L11, SCGB1D2, SLITRK3, SIRPA, RFX4, MDM4, CALB2, ANG, NEK11, FOXE3, CDR2L, DRC11,
KITLG, RNASE4, BTC, TEF, TNFRSF11B, BTNL2, RASSF8, FKBP4, ETV3, LATS1, AHDC1, ADAMTSL3, UCP1, GDAP1, MEIS2, PSG6, KLF15, KRT12, ZNF550, SNAP23, TGFBR1, OXTR, TNFRSF10D, ABCB1, SCGB2A2,
MYCT1, FPGT-TNNI3K, PSG5, IL2, ZNF334, ZXDB, KRT23, MYO15A, ADAM11, GPR50, LCOR, MAPK10, PSG7, SLC2A10, BET1L, PCDHB1, RASSF9, SLC4A3, IFT56, ZNF254, EXT1, ZNF780A, SCN2A, PDCD1LG2, ELANE,
CDADC1, DDX41, POU4F3, SERPINE1, PARD6B, NR2C2, GK2, CMA1, AOX1, SLC8A1, OCM2, GTF2A1, MFNG, BMX, EDC3, PRDM16, POU2F3, ORAI2, CCND2, WNT7A, ANGPT4, SPATA31C1, PTPN14, RIMS1, MT2A,
MYEF2, CYP2F1, MTERF4, AIFM2, MATCAP2, SCGB2A1, RYR3, ZNF549, CCNK, FBXL7, IMPG2, ZNF132, DGKE, TNN, ZFAND3, ROBO3, TKTL1, SLC5A4, HNF4G, MCFD2, PHAF1, LMTK2, PTPN21, BRSK2, AMBP,
PSG3, AICDA, ABLIM1, ARNT2, TAF13, KLK15, RLBP1, SLC8A2, SRY, KLHL4, KIAA0408, ITGA2, TRHDE, CASP2, AFDN, PHKG1, ZNF471, KPNA5, IGSF1, ZNF675, FEZF2, KCNK2, LZTS3, GCNT2, KLHL1,
FGF18, PAGE1, HOXD12, POU1F1, LYZL6, ZNF280B, TRIM46, WNT1, GPR63, ABCG5, ZNF749, NLRP1, RASAL1, RHD, ARL4C, BACH2, TBC1D22B, ST7L, ALAS1, ARSJ, TLL1, DNAJC28, GPATCH2L, CNGA3, TNFRSF9,
POC1B-GALNT4, MYH15, LPXN, BTG4, TEX13B, SBSPON, LOC100652777, ADAMTS9, BFSP1, PDE12, CDCP1, OPRK1, ZNF343, ASGR2, RBP4, GNAT2, STMN4, PACC1, NACA2, KRT32, TAPT1, SLC26A4, PLA2R1, SIX3, H2BC6,
LRIG2, PSORS1C1, GRM7, PLEKHH3, ARMCX4, HGD, PDE2A, ZNF268, GRIN2D, P2RY4, FGB, NDST3, TRIM5, THRB, ATXN3L, WNT16, INSRR, TSPAN2, THBS2, AGRP, HMGA1, RSPH14, MT-ND5, ZFP2, KCTD14,
CDY1, CEP97, PRDM10, TES, MAP3K7CL, WRN, BCO1, SEC14L4

Gene set: CRCGN015_MCF10A_48H:A18
shahrm perturbation at 48 h in MCF10A (Carcinogenome)
